# CPC008 VCAP 24H-ncgc00167100-01-10.0

Organism: Homo sapiens
Source: Enrichr library LINCS L1000 Chem Pert
Set type: genes differentially expressed after treatment with a drug or compound
Resource: https://clue.io/

Up-regulated or higher (7):
FAM184A PIK3C2B CALCB GPR65 ARMH3 DHRS2 APOE

Down-regulated or lower (12):
CDK10 ECEL1 IGFBP1 MEIS3P1 MTMR7 NCR3 NPEPL1 NPHP4 PPP6R1 PRDM2 REEP4 TBC1D1
